Organism: Mus musculus
Source: Enrichr library RNAseq Automatic GEO Signatures Mouse
Set type: genes differentially expressed between conditions of a GEO RNA-seq study

Up-regulated or higher (250):
Aspn, Eda2r, Wls, Oaf, Erbin, S100a4, Mt3, Slc25a24, Axl, Sync, Bgn, Hmga1, Basp1, Tspan9, Mxra8, Itih5, Ndrg4, Vwa5a, Tppp3, Camk2d, Aldh1b1, Popdc2, Pcsk5, Fam171b, Ttll1,
AW551984, Traf3, Runx1, Ltbp3, App, Angptl2, P3h3, Myom2, Nppb, Rap1gap2, Eeig2, Dpp3, Dapk2, Ctsk, Ak4, Serpinb6a, Rgcc, Chrnb1, Pmm1, Ctsl, Lum, Ahnak2, Ptgfrn, Adap1, Ackr4,
Fam20c, Prkaa1, Cyb5r3, Itga8, Wsb2, Capg, Prune2, C1ql3, Dnm1, Odc1, Fndc1, Fxyd6, Sln, Cttn, Ssc5d, Col18a1, Gpx1, Loxl2, Txndc5, Pam, Adamts3, Sox11, Tspo, Golim4, Naalad2,
Sprr1a, Lrrk1, Mmp2, Tgfb2, Npnt, Itm2c, Ecm2, Pon2, Plekho1, Myog, Relb, Gga2, Xpr1, Tmod2, Ikbip, Gpm6b, Igsf1, Ptx4, Map1a, Dact1, Rassf7, Arhgap44, Tnip1, Akap11, Dusp29,
Cast, Vat1, Lgals1, Cd276, Lrp11, Psmd8, Ppic, Muc15, Etv5, Gas1, Col16a1, P3h2, Scx, Anxa7, Cdk5rap3, Uchl1, Scg3, Ucp2, Rpl3, Pcdh7, Ankrd1, Atp1b4, Apobec2, Col12a1, Arl2bp,
Ncam1, Scarf2, Plekhh2, Lysmd2, Rab31, Kctd12, Fut8, Trp63, Pold4, Macf1, Anxa4, Entrep1, Rab40b, Lrrn2, Me2, Vim, Acot9, Adamts8, Svep1, Ache, Rin1, Tnc, Ehd4, Tram1, Pcyox1,
Nhsl3, Myh3, Cep170b, Chodl, Sdc2, Sestd1, Fstl1, Lix1l, Mustn1, Uck2, Lpar1, Tubb6, Plxdc2, Pamr1, Mfap2, Pkd2, Ppfibp1, S100a6, Msx1, Chrnd, Atp9a, Crispld1, Osbpl3, Asap2, Guca2a,
Arhgdig, Myl6b, Col23a1, Rab3gap2, Col5a2, Plxnb2, Tmem119, Scamp5, Thbs3, Pbxip1, Lce1f, Pdgfrl, Nox4, Prph, Cst3, Add2, Rab15, Psip1, Col28a1, S100a13, Mfap4, Serpinb1a, Nrcam, Rnh1, Postn,
Olfml2a, Slc6a19, Fam114a1, Thbs4, Popdc3, Srpx, Mfap5, Myl4, Mfap3l, Gm2541, Emp1, Ptn, Cd9, Xirp2, Dync1li1, Ttc9, Ccnd2, Gprc5b, Mllt11, Mthfd2, Dlgap4, Tnnt2, Hdac11, Col8a1, Tspan17,
Anxa1, Ptpn13, Map1b, Itga10, Atxn10, Cdh13, Cacng1, Adam23, Shisal1, Cacna1g, Tmem184c, Armh4, Cstb, Enpp1, Hmcn1, Ldlrad4, Fbln7, Cilp, Mt2, Cst6, Arfgap3, Ptprs, Trim47, Tlr2, Chrna1

Down-regulated or lower (250):
Abcb4 Acaa2 Acadm Acadsb Acadvl Acat1 Acss1 Adcy9 Adhfe1 Adk Adsl Ak1 Aldh2 Aldh4a1 Aldh6a1 Ano5 Apoo Aqp4 Arrdc2 As3mt Asb10 Asb11 Asb14 Asb4 Asb8
Atl2 Atp2a1 Atp5f1a Atp5f1b Atp5f1c Atp5po BC048679 Bckdha Bckdhb Bdh1 Capn3 Carnmt1 Chpt1 Ckm Ckmt2 Clu Cluh Coq10a Coq9 Coro6 Cox10 Cox7b Cox8b Cpt1b Crat
Cs Ctxn3 Cuedc1 Cyc1 Dbt Dcaf11 Dcun1d2 Dele1 Dennd4b Dhrs11 Dhrs7c Dkk2 Dlst Dnajb5 Dnmt3a Ech1 Echs1 Eci1 Ecsit Efcab6 Eif4e Endog Eno3 Ephx2 Etfb
Fam131a Fh1 Fitm1 Fitm2 Fmc1 Fndc5 Fnip1 Fxyd1 Gatd3a Gbp6 Gcdh Cycs Gmpr Gpt2 Gstk1 Gys1 Hadh Higd2a Hrc Idh2 Idh3a Idh3b Idh3g Isca1 Isoc2a
Ivd Jph1 Kcng4 Khdrbs3 L2hgdh Ldhb Lpin1 Lpl Lrpprc Lrrc14b Lrrc38 Magix Maob Mavs Mccc1 Mcee Mcrip2 Mdh2 Me3 Mettl21c Mfn1 Mgst1 Mgst3 Mlf1 Mlxipl
Mmut Mpc2 Mpnd Mrpl14 Mrpl23-ps1 Mrpl45 Mtfp1 Myadml2 Mybpc2 Myl3 Mylk4 Myoz1 Nampt Ndufa10 Ndufa6 Ndufa8 Ndufab1 Ndufaf5 Ndufb10 Ndufb8 Ndufc2 Ndufs1 Ndufs3 Ndufs4 Ndufs7
Ndufv1 Ndufv2 Nqo1 Nrep Nup133 Ogdh Oplah Osbpl6 Osgepl1 Oxct1 Pank4 Pcca Pde8a Pdk2 Pdlim1 Pdpr Perm1 Pgm2 Phkg1 Phpt1 Phyh Phyhd1 Pkia Plaat1 Plaat3
Plbd1 Plpp7 Ppif Ppm1l Ppp1r14c Ppp1r1a Ppp2r3a Prag1 Prepl Prickle3 Prkaa2 Prxl2a Ptges2 Ptpn3 Ptpn4 Pygm Pyurf Ramp1 Ric8b Rilpl1 Rpl3l Rtn2 Sar1b Scn4a Sdha
Sdhb Sdhc Sdhd Sec31b Sema6c Sgca Sim2 Slc15a5 Slc16a10 Slc16a3 Slc25a11 Slc25a12 Slc25a4 Slc2a4 Slc30a2 Slc38a3 Slc38a4 Slc47a1 Smco1 Snta1 Sod2 Spg7 Stac3 Stard10 Suclg1
Suclg2 Sypl2 Tcaim Tecta Timp4 Tlcd3b Tmem143 Tmem38a Tmem52 Tmem64 Tmem70 Tmem94 Tmod4 Tmtc1 Tpi1 Trip10 Tuba8 Ube2b Uqcrc1 Uqcrc2 Uqcrfs1 Vdac3 Vegfa Vegfb Wfdc1

Set: Soleus Dnm2 K562E Point-Mutant GSE134488 1
Study: GSE134488
